Gene list: CPC002 VCAP 6H-mefexamide hydrochloride-10.0
Species: Homo sapiens
Database: Enrichr library LINCS L1000 Chem Pert
Set type: genes differentially expressed after treatment with a drug or compound
Resource: https://clue.io/

Up-regulated or higher (27):
- AKR1C2 (aldo-keto reductase family 1 member C2)
- CDC14B (cell division cycle 14B)
- BBIP1 (BBSome interacting protein 1)
- ADAR (adenosine deaminase RNA specific)
- GNA11 (G protein subunit alpha 11)
- NFIB (nuclear factor I B)
- INHBE (inhibin subunit beta E)
- NRP1 (neuropilin 1)
- APMAP (adipocyte plasma membrane associated protein)
- GFAP (glial fibrillary acidic protein)
- HLA-DRA (major histocompatibility complex, class II, DR alpha)
- NR2E3 (nuclear receptor subfamily 2 group E member 3)
- TMEM230 (transmembrane protein 230)
- EPS15 (epidermal growth factor receptor pathway substrate 15)
- APOA1 (apolipoprotein A1)
- PTPN22 (protein tyrosine phosphatase non-receptor type 22)
- MTCL1 (microtubule crosslinking factor 1)
- LINC00472 (long independently transcribed non-coding RNA 472)
- AMDHD2 (amidohydrolase domain containing 2)
- IQCH (IQ motif containing H)
- ATP2B1 (ATPase plasma membrane Ca2+ transporting 1)
- ARFIP1 (ARF interacting protein 1)
- PNMA2 (PNMA family member 2)
- NTRK2 (neurotrophic receptor tyrosine kinase 2)
- AHCYL2 (adenosylhomocysteinase like 2)
- ALOX5AP (arachidonate 5-lipoxygenase activating protein)
- ZFAND5 (zinc finger AN1-type containing 5)

Down-regulated or lower (35):
AKT1 LINC01565 EIF1 CREBL2 ADGRB1 SEC61A2 CLDN15 CDK13 CDKN2D AKR1C1 EPOR CPN2 APRT IFT122 HGF BMP10 CPEB1 FBN1 SLC14A2 ARIH1 GFPT1 AMACR HNRNPH2 BAHD1 EML3
SINHCAF BTBD7 C1orf35 PLEKHH3 CDK16 DMWD APOC4 SMNDC1 CYP51A1 JADE2
